Organism: Homo sapiens
Source: Harmonizome dataset LINCS L1000 CMAP Signatures of Differentially Expressed Genes for Small Molecules
Set type: small molecule perturbation
Association: gene-small molecule associations by differential expression of gene following small molecule perturbation
Measurement: gene expression by L1000 assay

Increased expression (36):
1060P11.3, ADAMDEC1, ALDH1A2, ALOX5, AMIGO2, ARNT2, BMP4, CD40, COL4A6, CPE, CTBP2, CXCL9, DNAJC12, DOCK4, EIF1, FGFR2, GJA1, GNPTAB, HLA-DQA1, IGL, IL13RA1, IPO13, JAG1, JCHAIN, LCK,
LIMCH1, PIP, PLA2G7, PLEKHM1, POU2AF1, PSD3, QPCT, RGCC, SERINC5, SERPINB5, SH3BGRL

Decreased expression (25):
EGFR, RBP4, ZIC1, ENO2, TENT5A, CALM1, DEFB1, BEX3, UGCG, PLTP, UAP1, NR1D2, C6orf62, LPL, G0S2, CHL1, TCN1, RPA3, ABCA8, SERPINB3, LAPTM4B, AGT, DAPK1, ARG1, SLC26A2

Gene list: BRD-K89005359_-666_A375_6.0_h_10.0_um
